Gene list: CPC017 A549 6H-gr 127935 hydrochloride-10.0
Species: Homo sapiens
Database: Enrichr library LINCS L1000 Chem Pert
Set type: genes differentially expressed after treatment with a drug or compound
Resource: https://clue.io/

Up-regulated or higher (133):
AAK1, ACD, ACTL7A, ADD3, ADH5, ALDH3A2, AP1S1, APEH, ARHGAP12, ARPC2, ATN1, ATXN2L, BMP3, BTF3P11, C2CD5, CBLL1, CCL2, CD47, CDC14A, CDH3, CDK10, CDKN1B, CEP72, CEP76, CFAP68,
CLCA2, COL4A3, CPD, CTSL, CYP2E1, DCAF11, DDX31, DNMT1, DNTTIP2, EIF4B, ENTREP3, EPB41L1, ETF1, FBXO9, FUBP1, GALR2, GRIK1, GSAP, HNRNPH2, HTR2C, HTR3A, HUNK, HUS1, IDUA, IGHM,
IGHMBP2, IL12A, IL13RA1, IL16, IL22RA1, IMPG1, INF2, INVS, IPO7, ITGA10, ITGA2B, ITGA8, ITGB1BP1, ITPR1, JUN, KATNA1, KCNA10, KCNA2, KCNJ16, KCNN4, KCTD14, KDM4B, KHDRBS1, KIAA0509, KIF22,
KLHL35, KRT6A, LDLRAP1, LILRB3, LMO4, LOX, MARS1, NALF2, NASP, NAXD, NEU2, NOS2, NOTCH1, NOX1, NPAS2, NPEPL1, NPRL3, NPTN, NRF1, NRXN2, NTRK2, OAS1, OCEL1, PIN1P1, PIP,
PIP4K2A, PKLR, PLCE1, PPFIBP2, PRAF2, PRLH, PSG3, PWP1, REEP4, RNF34, RPA1, RTN3, SMAD3, SNCA, SOS2, SRCAP, ST8SIA3, STX1A, SYTL2, TAF4, TAF5, TAF6, TALDO1, TANC2, TBC1D1,
TCF12, TCP10L, TM6SF1, TRIM13, UBR7, WNT7A, WSB2, YRDC

Down-regulated or lower (52):
ABHD5, ACTR5, ADAMTS12, ADCY2, ADGRB3, ADH7, AMDHD2, APBB2, ARHGAP25, ARID5B, ASGR2, ATF4, ATF7IP, B3GALT1, BBX, BEND5, BLK, CADM4, CAT, CCDC92, CCNF, CD8B, CENPC, CNOT4, CNTLN,
CNTNAP1, CRHR2, CXCR3, DKC1, DNAJC1, ELOVL6, EML3, EPB41L2, ESRRA, FRMD8, GDI2, HADHA, HLF, HROB, IDH2, MELK, OLFML2B, OXCT1, PYGL, RAB11B, RAI14, RSU1, SLC25A16, SLC35F6, TNFRSF4,
XBP1, ZNF862
